Set: Omeprazole (sodium)_A-172
Species: Homo sapiens
Database: Harmonizome dataset Tahoe Therapeutics Tahoe 100M Perturbation Atlas
Description: Omeprazole (sodium) perturbation in A-172 cell line (Tahoe Therapeutics)
Set type: drug perturbation
Association: gene-drug perturbation associations by differential expression of gene following drug perturbation
Measurement: gene expression by RNA-seq

Increased expression (100):
- SPARC (secreted protein acidic and cysteine rich)
- ABCA1 (ATP binding cassette subfamily A member 1)
- AKAP12 (A-kinase anchoring protein 12)
- SERPINE1 (serpin family E member 1)
- TRIO (trio Rho guanine nucleotide exchange factor)
- PODXL (podocalyxin like)
- CDH13 (cadherin 13)
- ADAMTS6 (ADAM metallopeptidase with thrombospondin type 1 motif 6)
- NAV1 (neuron navigator 1)
- SLC39A11 (solute carrier family 39 member 11)
- COL8A1 (collagen type VIII alpha 1 chain)
- IGFBP3 (insulin like growth factor binding protein 3)
- POTEF (POTE ankyrin domain family member F)
- COL5A1 (collagen type V alpha 1 chain)
- KCNMA1 (potassium calcium-activated channel subfamily M alpha 1)
- ABI3BP (ABI family member 3 binding protein)
- CACNA2D3 (calcium voltage-gated channel auxiliary subunit alpha2delta 3)
- IFIT2 (interferon induced protein with tetratricopeptide repeats 2)
- L1CAM (L1 cell adhesion molecule)
- EGFR (epidermal growth factor receptor)
- KCNQ5 (potassium voltage-gated channel subfamily Q member 5)
- KLF7 (KLF transcription factor 7)
- GBE1 (1,4-alpha-glucan branching enzyme 1)
- DST (dystonin)
- MAP1B (microtubule associated protein 1B)
- PBX3 (PBX homeobox 3)
- P4HB (prolyl 4-hydroxylase subunit beta)
- HDAC9 (histone deacetylase 9)
- FN1 (fibronectin 1)
- MSN (moesin)
- MACF1 (microtubule actin crosslinking factor 1)
- MYOF (myoferlin)
- DLG1 (discs large MAGUK scaffold protein 1)
- RUNX1 (RUNX family transcription factor 1)
- PLAT (plasminogen activator, tissue type)
- DCLK2 (doublecortin like kinase 2)
- ZFP36L1 (ZFP36 like 1 zinc finger CCCH-type)
- ADAM9 (ADAM metallopeptidase domain 9)
- SIPA1L3 (signal induced proliferation associated 1 like 3)
- UAP1 (UDP-N-acetylglucosamine pyrophosphorylase 1)
- PEA15 (proliferation and apoptosis adaptor protein 15)
- SETD5 (SET domain containing 5)
- SEMA5A (semaphorin 5A)
- PTPN14 (protein tyrosine phosphatase non-receptor type 14)
- SPTBN1 (spectrin beta, non-erythrocytic 1)
- PGK1 (phosphoglycerate kinase 1)
- MAP4K4 (mitogen-activated protein kinase kinase kinase kinase 4)
- RPS6KA2 (ribosomal protein S6 kinase A2)
- ASPH (aspartate beta-hydroxylase)
- NCOR2 (nuclear receptor corepressor 2)
- FNDC3B (fibronectin type III domain containing 3B)
- ZMIZ1 (zinc finger MIZ-type containing 1)
- SP3 (Sp3 transcription factor)
- TIMP2 (TIMP metallopeptidase inhibitor 2)
- ANO6 (anoctamin 6)
- ELL2 (elongation factor for RNA polymerase II 2)
- NFE2L1 (NFE2 like bZIP transcription factor 1)
- TENM3 (teneurin transmembrane protein 3)
- MSI2 (musashi RNA binding protein 2)
- LRRFIP1 (LRR binding FLII interacting protein 1)
- LOXL2 (lysyl oxidase like 2)
- EFNA5 (ephrin A5)
- PLOD2 (procollagen-lysine,2-oxoglutarate 5-dioxygenase 2)
- C1D (C1D nuclear receptor corepressor)
- DGKG (diacylglycerol kinase gamma)
- FOSL1 (FOS like 1, AP-1 transcription factor subunit)
- FLNB (filamin B)
- CDC42BPA (CDC42 binding protein kinase alpha)
- TOX (thymocyte selection associated high mobility group box)
- CUX1 (cut like homeobox 1)
- DSPP (dentin sialophosphoprotein)
- PDIA3 (protein disulfide isomerase family A member 3)
- SPIRE1 (spire type actin nucleation factor 1)
- TNIP1 (TNFAIP3 interacting protein 1)
- VEGFA (vascular endothelial growth factor A)
- SYTL3 (synaptotagmin like 3)
- LIMCH1 (LIM and calponin homology domains 1)
- AUTS2 (activator of transcription and developmental regulator AUTS2)
- TPM1 (tropomyosin 1)
- FLT1 (fms related receptor tyrosine kinase 1)
- ZNF292 (zinc finger protein 292)
- BNIP3L (BCL2 interacting protein 3 like)
- PDE4D (phosphodiesterase 4D)
- SEPTIN9 (septin 9)
- SLC8A1 (solute carrier family 8 member A1)
- ZNF462 (zinc finger protein 462)
- HSP90AB1 (heat shock protein 90 alpha family class B member 1)
- PKM (pyruvate kinase M1/2)
- ITGA2 (integrin subunit alpha 2)
- HIVEP2 (HIVEP zinc finger 2)
- HIVEP3 (HIVEP zinc finger 3)
- DTNA (dystrobrevin alpha)
- CDC42EP3 (CDC42 effector protein 3)
- SAMD9 (sterile alpha motif domain containing 9)
- TFPI (tissue factor pathway inhibitor)
- CD109 (CD109 molecule)
- IMMP2L (inner mitochondrial membrane peptidase subunit 2)
- MLLT10 (MLLT10 histone lysine methyltransferase DOT1L cofactor)
- SPDL1 (spindle apparatus coiled-coil protein 1)
- IFIT3 (interferon induced protein with tetratricopeptide repeats 3)

Decreased expression (100):
HSPA5, TMSB10, GAPDH, VIM, MT2A, HLA-B, COL3A1, FBN1, HSP90B1, PTMA, S100A10, COL1A2, MEIS2, SQSTM1, LMNA, S100A6, TPT1, LOC112694756, CANX, MARCKS, HLA-E, ANXA2, ARL6IP1, COL5A2, AHNAK,
CAVIN1, HLA-C, NAP1L1, IFITM3, UBC, RRBP1, FBXL7, RPS24, B2M, EIF1, STAT1, OGA, TTC3, HDLBP, IFI16, GLIS3, NPR2, CALM2, RHOBTB3, ASH1L, TM4SF1, RPL35A, DCBLD2, RPL23, SP100,
H3-3B, FTL, RBM39, MT1X, ANKRD10, P4HA2, DDX5, KPNB1, ZNF207, RABGAP1L, RPL19, POLR2A, TMSB4X, RPS19, RPL34, RPS6, SMC4, WSB1, RPL26, RPS27A, S100A4, RPL12, BDP1, VDAC1, GNAS,
ARL4C, RAD21, ARF1, STK17A, AGPAT3, PNRC1, IFITM1, TUBB, AKAP9, RPLP2, NF1, MX2, STC1, HMGB2, ARHGEF10, TOP2A, MDM2, HIP1, RIGI, FTH1, EIF4A1, TXNIP, AOPEP, TRIM56, TRPM7
